# Encorafenib_NCI-H1792

Organism: Homo sapiens
Source: Harmonizome dataset Tahoe Therapeutics Tahoe 100M Perturbation Atlas
Set type: drug perturbation
Association: gene-drug perturbation associations by differential expression of gene following drug perturbation
Measurement: gene expression by RNA-seq

Encorafenib perturbation in NCI-H1792 cell line (Tahoe Therapeutics)

Increased expression (100):
- ITPR1 (inositol 1,4,5-trisphosphate receptor type 1)
- CAMK1D (calcium/calmodulin dependent protein kinase ID)
- FN1 (fibronectin 1)
- CDH13 (cadherin 13)
- LOX (lysyl oxidase)
- HMGA2 (high mobility group AT-hook 2)
- MAGI2 (membrane associated guanylate kinase, WW and PDZ domain containing 2)
- CD44 (CD44 molecule (IN blood group))
- NTN4 (netrin 4)
- ABTB2 (ankyrin repeat and BTB domain containing 2)
- NRG1 (neuregulin 1)
- AADAC (arylacetamide deacetylase)
- AGAP1 (ArfGAP with GTPase domain, ankyrin repeat and PH domain 1)
- MYC (MYC proto-oncogene, bHLH transcription factor)
- SYT1 (synaptotagmin 1)
- ZSWIM6 (zinc finger SWIM-type containing 6)
- IFI44L (interferon induced protein 44 like)
- DST (dystonin)
- RAD51B (RAD51 paralog B)
- GFPT2 (glutamine--fructose-6-phosphate transaminase 2)
- ANTXR2 (ANTXR cell adhesion molecule 2)
- RNF213 (ring finger protein 213)
- NHS (NHS actin remodeling regulator)
- PARP14 (poly(ADP-ribose) polymerase family member 14)
- INTS6 (integrator complex subunit 6)
- PITPNC1 (phosphatidylinositol transfer protein cytoplasmic 1)
- SP100 (SP100 nuclear body protein)
- MAP4K4 (mitogen-activated protein kinase kinase kinase kinase 4)
- LRMDA (leucine rich melanocyte differentiation associated)
- MAML3 (mastermind like transcriptional coactivator 3)
- DPYD (dihydropyrimidine dehydrogenase)
- EXT1 (exostosin glycosyltransferase 1)
- SIPA1L1 (signal induced proliferation associated 1 like 1)
- IMMP2L (inner mitochondrial membrane peptidase subunit 2)
- EIF2AK2 (eukaryotic translation initiation factor 2 alpha kinase 2)
- DDIT3 (DNA damage inducible transcript 3)
- KCNMA1 (potassium calcium-activated channel subfamily M alpha 1)
- HIVEP2 (HIVEP zinc finger 2)
- TIMP1 (TIMP metallopeptidase inhibitor 1)
- EGR1 (early growth response 1)
- SAMD9 (sterile alpha motif domain containing 9)
- PMEPA1 (prostate transmembrane protein, androgen induced 1)
- ASPH (aspartate beta-hydroxylase)
- MSRB3 (methionine sulfoxide reductase B3)
- EDIL3 (EGF like and discoidin domains 3)
- GPC6 (glypican 6)
- MTSS1 (MTSS I-BAR domain containing 1)
- TGM2 (transglutaminase 2)
- VIM (vimentin)
- FAM20C (FAM20C golgi associated secretory pathway kinase)
- ITGA2 (integrin subunit alpha 2)
- ERN1 (endoplasmic reticulum to nucleus signaling 1)
- PRKCA (protein kinase C alpha)
- SEPTIN9 (septin 9)
- TGFB1 (transforming growth factor beta 1)
- WARS1 (tryptophanyl-tRNA synthetase 1)
- FBN1 (fibrillin 1)
- RAI14 (retinoic acid induced 14)
- LOC102724023 (glutamine amidotransferase class 1 domain containing 3B)
- LAMC1 (laminin subunit gamma 1)
- MYO10 (myosin X)
- SVIL (supervillin)
- HDAC9 (histone deacetylase 9)
- SQSTM1 (sequestosome 1)
- IFI6 (interferon alpha inducible protein 6)
- PHLDA1 (pleckstrin homology like domain family A member 1)
- NRP1 (neuropilin 1)
- RASAL2 (RAS protein activator like 2)
- SLC4A7 (solute carrier family 4 member 7)
- ABL2 (ABL proto-oncogene 2, non-receptor tyrosine kinase)
- ZNF804A (zinc finger protein 804A)
- ECE1 (endothelin converting enzyme 1)
- SLIT2 (slit guidance ligand 2)
- GLCCI1 (glucocorticoid induced 1)
- NEBL (nebulette)
- STAT1 (signal transducer and activator of transcription 1)
- HMGA1 (high mobility group AT-hook 1)
- GRB10 (growth factor receptor bound protein 10)
- EEF2 (eukaryotic translation elongation factor 2)
- ATXN1 (ataxin 1)
- PLOD2 (procollagen-lysine,2-oxoglutarate 5-dioxygenase 2)
- NAV2 (neuron navigator 2)
- ARIH1 (ariadne RBR E3 ubiquitin protein ligase 1)
- ADAMTS14 (ADAM metallopeptidase with thrombospondin type 1 motif 14)
- RALY (RALY heterogeneous nuclear ribonucleoprotein)
- ARHGEF2 (Rho/Rac guanine nucleotide exchange factor 2)
- MECOM (MDS1 and EVI1 complex locus)
- MBNL1 (muscleblind like splicing regulator 1)
- WLS (Wnt ligand secretion mediator)
- PTPRB (protein tyrosine phosphatase receptor type B)
- SLFN5 (schlafen family member 5)
- STXBP5 (syntaxin binding protein 5)
- HIPK2 (homeodomain interacting protein kinase 2)
- BMPR2 (bone morphogenetic protein receptor type 2)
- PSD3 (pleckstrin and Sec7 domain containing 3)
- RIGI (RNA sensor RIG-I)
- CDK14 (cyclin dependent kinase 14)
- NAV1 (neuron navigator 1)
- PRSS23 (serine protease 23)
- SUMF1 (sulfatase modifying factor 1)

Decreased expression (100):
- NAMPT (nicotinamide phosphoribosyltransferase)
- HSP90B1 (heat shock protein 90 beta family member 1)
- GAPDH (glyceraldehyde-3-phosphate dehydrogenase)
- HSPA5 (heat shock protein family A (Hsp70) member 5)
- TMSB10 (thymosin beta 10)
- HIF1A (hypoxia inducible factor 1 subunit alpha)
- MT2A (metallothionein 2A)
- GOLGA4 (golgin A4)
- GPRC5A (G protein-coupled receptor class C group 5 member A)
- RBM39 (RNA binding motif protein 39)
- ELL2 (elongation factor for RNA polymerase II 2)
- PTMA (prothymosin alpha)
- KDM2A (lysine demethylase 2A)
- FTL (ferritin light chain)
- BASP1 (brain abundant membrane attached signal protein 1)
- AKAP12 (A-kinase anchoring protein 12)
- OGA (O-GlcNAcase)
- RICTOR (RPTOR independent companion of MTOR complex 2)
- FAM13A (family with sequence similarity 13 member A)
- IER3 (immediate early response 3)
- UBR5 (ubiquitin protein ligase E3 component n-recognin 5)
- RPLP1 (ribosomal protein lateral stalk subunit P1)
- ZNF292 (zinc finger protein 292)
- KMT2C (lysine methyltransferase 2C)
- LMAN1 (lectin, mannose binding 1)
- OSMR (oncostatin M receptor)
- ZMYND8 (zinc finger MYND-type containing 8)
- NPC1 (NPC intracellular cholesterol transporter 1)
- PRRC2C (proline rich coiled-coil 2C)
- COXFA4L3 (cytochrome c oxidase associated subunit FA4L3)
- UBA6 (ubiquitin like modifier activating enzyme 6)
- RAB1A (RAB1A, member RAS oncogene family)
- RB1CC1 (RB1 inducible coiled-coil 1)
- RPS21 (ribosomal protein S21)
- ITGB1 (integrin subunit beta 1)
- KDM3A (lysine demethylase 3A)
- RBMS3 (RNA binding motif single stranded interacting protein 3)
- P4HB (prolyl 4-hydroxylase subunit beta)
- YBX3 (Y-box binding protein 3)
- SRP54 (signal recognition particle 54)
- SBF2 (SET binding factor 2)
- SETD5 (SET domain containing 5)
- CTNND1 (catenin delta 1)
- CNOT2 (CCR4-NOT transcription complex subunit 2)
- PIK3C2A (phosphatidylinositol-4-phosphate 3-kinase catalytic subunit type 2 alpha)
- RPS6 (ribosomal protein S6)
- TAF1D (TATA-box binding protein associated factor, RNA polymerase I subunit D)
- HSP90AB1 (heat shock protein 90 alpha family class B member 1)
- USP3 (ubiquitin specific peptidase 3)
- UGCG (UDP-glucose ceramide glucosyltransferase)
- RPL32 (ribosomal protein L32)
- PJA2 (praja ring finger ubiquitin ligase 2)
- RBPJ (recombination signal binding protein for immunoglobulin kappa J region)
- SPRED2 (sprouty related EVH1 domain containing 2)
- GCC2 (GRIP and coiled-coil domain containing 2)
- RNF145 (ring finger protein 145)
- RPLP2 (ribosomal protein lateral stalk subunit P2)
- ACBD3 (acyl-CoA binding domain containing 3)
- RPS19 (ribosomal protein S19)
- RBM25 (RNA binding motif protein 25)
- MAP3K2 (mitogen-activated protein kinase kinase kinase 2)
- NGLY1 (N-glycanase 1)
- PDIA3 (protein disulfide isomerase family A member 3)
- PDK3 (pyruvate dehydrogenase kinase 3)
- SERPINE1 (serpin family E member 1)
- RPL12 (ribosomal protein L12)
- DPYSL3 (dihydropyrimidinase like 3)
- MIS18BP1 (MIS18 binding protein 1)
- NPEPPS (aminopeptidase puromycin sensitive)
- NUCKS1 (nuclear casein kinase and cyclin dependent kinase substrate 1)
- CANX (calnexin)
- FOXO3 (forkhead box O3)
- WDR45B (WD repeat domain 45B)
- MON2 (MON2 regulator of endosome-to-Golgi trafficking)
- YBX1 (Y-box binding protein 1)
- ATP13A3 (ATPase 13A3)
- COG5 (component of oligomeric golgi complex 5)
- RIOK3 (RIO kinase 3)
- PHIP (PHIP subunit of CUL4-Ring ligase complex)
- WSB1 (WD repeat and SOCS box containing 1)
- BIRC6 (baculoviral IAP repeat containing 6)
- ARF4 (ARF GTPase 4)
- MORF4L2 (mortality factor 4 like 2)
- PTPRR (protein tyrosine phosphatase receptor type R)
- TM4SF1 (transmembrane 4 L six family member 1)
- VDAC1 (voltage dependent anion channel 1)
- SLC38A1 (solute carrier family 38 member 1)
- RPS24 (ribosomal protein S24)
- SREBF2 (sterol regulatory element binding transcription factor 2)
- CD109 (CD109 molecule)
- DLG1 (discs large MAGUK scaffold protein 1)
- RPL35A (ribosomal protein L35a)
- COPA (coat protein complex I subunit alpha)
- ZFC3H1 (zinc finger C3H1-type containing)
- GALNT2 (polypeptide N-acetylgalactosaminyltransferase 2)
- PELI1 (pellino E3 ubiquitin protein ligase 1)
- SPAG9 (sperm associated antigen 9)
- POM121 (POM121 transmembrane nucleoporin)
- FHIP1A (FHF complex subunit HOOK interacting protein 1A)
- AKAP9 (A-kinase anchoring protein 9)
